Organism: Mus musculus
Source: Enrichr library HDSigDB Mouse 2021
Set type: gene signatures collected for Huntington's disease research
Resource: https://www.hdinhd.org/

Genes (60):
- Abra (actin-binding Rho activating protein)
- Adgre5 (adhesion G protein-coupled receptor E5)
- Adra1d (adrenergic receptor, alpha 1d)
- Angptl3 (angiopoietin-like 3)
- Atxn2 (ataxin 2)
- Ccer1 (coiled-coil glutamate-rich protein 1)
- Cd248 (CD248 antigen, endosialin)
- Cdc50b (cell division cycle 50 P4-ATPase accessory subunit B)
- Col1a2 (collagen, type I, alpha 2)
- Comp (cartilage oligomeric matrix protein)
- Creb3l2 (cAMP responsive element binding protein 3-like 2)
- Crebbp (CREB binding protein)
- Disp2 (dispatched RND transporter family member 2)
- Fam20a (FAM20A, golgi associated secretory pathway pseudokinase)
- Fasn (fatty acid synthase)
- Foxk1 (forkhead box K1)
- Fryl (FRY like transcription coactivator)
- Gldc (glycine decarboxylase)
- Grk1 (G protein-coupled receptor kinase 1)
- Hivep3 (human immunodeficiency virus type I enhancer binding protein 3)
- Hnf1a (HNF1 homeobox A)
- Hspg2 (perlecan (heparan sulfate proteoglycan 2))
- Impg2 (interphotoreceptor matrix proteoglycan 2)
- Itga11 (integrin alpha 11)
- Kcnj10 (potassium inwardly-rectifying channel, subfamily J, member 10)
- Kcnk9 (potassium channel, subfamily K, member 9)
- Kmt2a (lysine (K)-specific methyltransferase 2A)
- Krt86 (keratin 86)
- Ksr2 (kinase suppressor of ras 2)
- Lrp1 (low density lipoprotein receptor-related protein 1)
- Lsamp (limbic system-associated membrane protein)
- Lsmem1 (leucine-rich single-pass membrane protein 1)
- Map1a (microtubule-associated protein 1 A)
- Med12 (mediator complex subunit 12)
- Med13l (mediator complex subunit 13-like)
- Mustn1 (musculoskeletal, embryonic nuclear protein 1)
- Nat8f6 (N-acetyltransferase 8 (GCN5-related) family member 6)
- Ncam1 (neural cell adhesion molecule 1)
- Nid1 (nidogen 1)
- Nlgn2 (neuroligin 2)
- Notch1 (notch 1)
- Nrxn3 (neurexin III)
- Pdgfrb (platelet derived growth factor receptor, beta polypeptide)
- Pelp1 (proline, glutamic acid and leucine rich protein 1)
- Phyhip (phytanoyl-CoA hydroxylase interacting protein)
- Ppef2 (protein phosphatase, EF hand calcium-binding domain 2)
- Proser1 (proline and serine rich 1)
- Prpsap1 (phosphoribosyl pyrophosphate synthetase-associated protein 1)
- Prrc2c (proline-rich coiled-coil 2C)
- Sgcd (sarcoglycan, delta (dystrophin-associated glycoprotein))
- Sgk2 (serum/glucocorticoid regulated kinase 2)
- Slc6a9 (solute carrier family 6 (neurotransmitter transporter, glycine), member 9)
- Syvn1 (synovial apoptosis inhibitor 1, synoviolin)
- Tac4 (tachykinin 4)
- Tmem207 (transmembrane protein 207)
- Tnfsf13 (tumor necrosis factor (ligand) superfamily, member 13)
- Tsc2 (TSC complex subunit 2)
- Usp10 (ubiquitin specific peptidase 10)
- Vwa7 (von Willebrand factor A domain containing 7)
- Zmiz1 (zinc finger, MIZ-type containing 1)

Gene list: Down-regulated Genes In Cerebellum Of 1 D ATXN2Q127 Mice E-MTAB-6293
Study: E-MTAB-6293
